Set: FGIN-1-43
Species: Homo sapiens
Database: Enrichr library LINCS L1000 Chem Pert Consensus Sigs
Set type: genes differentially expressed after treatment with a drug or compound
Resource: https://maayanlab.cloud/sigcom-lincs/#/Download

Up-regulated or higher (246):
ACADVL, ADCY1, ADRB2, AGRN, AGT, AKAP12, ALB, ALDH1A3, ALDH3A1, ALOX5, AMIGO2, ANXA2, AQP3, ARAP3, AREG, ARHGDIB, ARPC4, ASCC3, ATF5, BIK, BIN1, BIRC5, CA12, CAMK2N1, CANT1,
CAPN2, CCNA1, CCND3, CCNF, CD14, CD163, CD9, CD93, CDC25B, CDCA4, CDH2, CDH6, CDKN2A, CDKN2C, CEACAM5, CENPE, CFI, CHL1, COG2, COL4A5, COMMD3, CP, CRABP2, CRK, CX3CR1,
CXCL2, CXCL8, DCAF10, DEFB1, DLG5, DLGAP5, DUSP22, DUSP5, ECI2, EFEMP1, EGFR, EGR3, EIF1AY, ELF3, ELP5, ERAP2, ESR1, EVA1B, EXOSC4, F13A1, F2R, FAM111A, FBXL12, FGB, FGL1,
FHL2, FIS1, FKBP9, FSTL1, GALC, GC, GDF15, GID8, GOLM1, GPR65, GREM1, HMG20B, HMGB3, HMGCS1, HMGN3, HNRNPL, HOXB2, HOXB7, HOXC6, HP, HSPA8, IER2, IFITM3, IGFBP3, IGFBP5,
INHBB, ISYNA1, JAM3, JMJD6, KANK1, KANK2, KDM5D, KIAA0232, KIF18B, KIF3B, KIF4A, KLF10, KLK6, LAMA5, LDLRAD4, LEF1, LIPG, LMO2, LPAR1, LY6E, LYPD1, LYRM1, MAGEA1, MAGEA3, MAGEA6,
MAPK13, MARCKSL1, MAZ, MDK, MEIS1, MEIS2, MELK, MMP1, MMP10, MPPED2, MRPL19, MRPS30, MS4A4A, MSANTD2, MTCL2, MTMR11, MYOF, NES, NID1, NID2, NPY, NR2F1, NR2F6, NRIP1, NSG1,
PBX1, PCBP4, PCCB, PCLAF, PDGFA, PDGFC, PDGFD, PFKFB3, PFN2, PIH1D1, PIK3C2B, PIR, PKIA, PLAAT4, PLAT, PLBD1, PLIN2, PLPPR1, PLXDC1, POLE2, PPARG, PSMB8, PSRC1, PTP4A3, PTX3,
RAB20, RAP1GAP, RAP2B, RBM6, RGS5, RIN2, RIPK4, RNASE1, RNASE2, RNF139, RPIA, RPL39L, RPS4Y1, RPS6KA1, S100A8, S100A9, SASH1, SCAND1, SCGB2A2, SERPINB6, SERPINI1, SERTAD3, SFN, SFXN3, SIRT3,
SKP2, SLC12A2, SLC1A3, SLC35F2, SLC5A6, SLC7A11, SLIT2, SMAD3, SMARCD3, SNCA, SNCAIP, SPRY2, SRGN, SSX1, SUCLG2, TAPBP, TBC1D8, TCIM, TCN1, TFF3, TGFB1I1, TIAM1, TIMM13, TIMM8B, TM4SF4,
TMEM131L, TMSB15A, TNFAIP2, TNFSF10, TNNT1, TOB1, TRIB2, TRIM8, TSC22D2, TUBB4B, TYMS, UCHL1, UCP2, UGDH, UGT2B4, WASF3, WEE1, WT1, YTHDF1, ZKSCAN1, ZMAT3

Down-regulated or lower (247):
KHDRBS3, HIRA, SPRED2, EIF5, REPS2, TGFBR2, PLEKHA1, IKZF1, RANBP9, POU4F1, CSRP2, SPATS2L, LUM, NFKBIE, ABCB1, DDIT4, RND3, CARMIL1, MAP7, SPARC, ATP1A1, NDNF, DENND1B, PDAP1, KCTD12,
SLC37A4, IDO1, ACE2, DNAJC7, GNA15, KCNAB2, MAOA, FKBP5, PEA15, BID, KLF5, SFTPD, ZNHIT6, MEF2C, BZW2, LTA4H, ENPP2, LGR5, ATP11B, PSMF1, TARBP1, FOXN3, DLST, RAD23B, PTPN1,
SLC38A2, WIPF1, RAB21, EIF3M, DUSP1, CANX, MAN1A1, PAFAH1B1, SELL, ARCN1, TVP23B, HERPUD1, SCYL3, GLUL, NFKBIA, VNN1, STK38L, HLA-DQB2, CDKN1A, HAPLN1, PAK1, CREB3L2, EDEM3, CAMSAP2, RFNG,
NFATC3, CELF2, HSP90B1, ACP1, LPIN1, P2RY14, DDX42, GNAQ, GSTZ1, CSGALNACT1, CA4, IFIH1, SPINK2, BAX, AHCYL2, NMRK1, PUM2, GALNT3, HSPA5, SPINK4, ANKRD27, TNFAIP6, SEC62, GNA13, COBL,
FXYD1, HLA-DQB1, IVNS1ABP, COL11A1, NUDT21, HLA-DPB1, CEBPD, SLC1A1, GPA33, PPP2R5E, CYTIP, ITGA6, GLS, GZMB, NCK1, CAND1, SLC39A8, KDM3A, COBLL1, PRKACB, MYO1B, SERPINF1, TPD52L1, JMJD1C, CAPRIN1,
DSC2, PTPN12, ALDH6A1, ANKRD10, DLD, DEPP1, CLTB, TMCC1, MARCKS, TIMM22, TAF1D, ENDOD1, TRAP1, HSPD1, CLIC4, BTN2A2, RAB27A, HSD17B12, CSTA, TXNIP, PIK3CD, STX7, FERMT1, CRYAB, LRRN3,
COL9A2, PON3, HLA-DPA1, P2RX5, SLC35A3, SAP18, FABP7, FZD7, MARCO, XPOT, ATP5MC3, CEMIP, GPC4, STK10, SERBP1, AUTS2, TSPAN7, STX3, MRS2, GPER1, HIPK3, PLCB4, MREG, TSPAN13, RBM34,
TCFL5, CMPK1, SLC7A1, ATP2B1, PLA2G4A, SOD2, SLC38A1, CSDE1, SLC6A14, ZBTB18, ESRP1, SCAMP1, SH3GL2, FOXO3, ETFB, SNX7, CCT2, COL9A3, GSAP, FOS, RASGRP1, GPM6B, PARM1, GALNT12, MED1,
CAV1, SCYL2, TAF15, CCL5, STK39, EDIL3, ZBTB35, FZD5, CCNB1IP1, COG5, RUBCNL, AXIN1, RFX5, LMAN1, STK26, SERPINE2, MCTP1, NPR3, ITPR1, SFRP4, MDFIC, ACTR2, ACP5, FMOD, ATP8A1,
TMEM14B, FUBP1, SLCO4A1, PFKP, HSPA6, SEMA3C, OXR1, PREPL, NAV2, CXCL9, FHL1, TNNC1, CITED2, TENT5A, XYLT1, NEFM, TIMP3, LAMP3, LTB, COL21A1, HTRA1, ACKR1
